Gene list: CPC003 PC3 24H-estradiol-10.0
Species: Homo sapiens
Database: Enrichr library LINCS L1000 Chem Pert
Set type: genes differentially expressed after treatment with a drug or compound
Resource: https://clue.io/

Up-regulated or higher (16):
TRPM3 ITGA2 DEFB1 AOX1 ADA HTR3A MARS1 EPB41L1 CLCNKB NRXN3 XK COCH ATN1 ANK1 ARHGAP28 RTN3

Down-regulated or lower (7):
AP1M2, ARFIP2, BASP1, CD47, HLA-DRA, HOXA10, LYRM1
